Set: YTHDC2
Organism: Homo sapiens
Source: Harmonizome dataset CM4AI KOLF21J CRISPRi Gene Perturbation Atlas
Set type: gene perturbation
Association: gene-gene perturbation associations by differential expression of gene A following perturbation of gene B
Measurement: gene expression by RNA-seq
YTH domain containing 2.  (NCBI Entrez Gene Database, 64848)

Increased expression (189):
HABP2, DNASE1L2, EPPIN, GLYAT, TBX15, SH2D6, GJA10, PAX5, TLX3, PLIN4, CD1C, CFHR4, SELPLG, LAX1, MS4A4A, SCG2, SCN2B, SERPINA12, OR51G2, C19orf67, TRIM74, ANKRD34A, LRRC61, CAPS, PTGS2,
SP6, GYS2, CHRNB3, ABCA4, SPAG8, MAGED4, MEIKIN, F8A3, BIRC3, RGL4, TPSD1, NOTUM, PTGER1, GLRA3, LACTBL1, ZNF804A, RNF151, FAM90A11, MYH2, KRT80, RSPH4A, C1QTNF9B, TMPRSS7, SMPX, PIRT,
CATSPERH, YPEL4, SELP, DAAM2-AS1, LCE7A, LOC124903372, IHO1, CFAP276, H2BW2, CALHM5, H1-6, HTR3C, TAS1R1, RBM44, MAG, VSX2, TRIM60, CCDC13, WDR38, RAB44, ISM2, HHEX, GOLGA6L4, OLAH, C7orf57,
TACR2, GJD2, PRR4, CFAP45, SH3TC1, UROC1, PTP4A1, FAM153A, ART4, APOC4, MAB21L2, KCTD21, FIBIN, EMP1, C2CD4A, WNT7A, RGCC, PLET1, KLHL41, CNTF, TTLL11, OXGR1, KCNA6, RARG, AMIGO1,
BTNL2, KLF1, P2RX6, RNF128, SLA, REG1A, LAMB3, ADAM18, NPY2R, GJC2, HLA-DQB2, NLRP14, SH2D1B, LHX2, SAMD5, HK3, CTXN2, IL9R, RBM24, GDPD4, TSPYL6, DND1, SHOX2, RSAD2, TRPM5,
STMND1, BPIFC, TGM1, DUOXA1, XCR1, ASCL3, SPRN, CSF3R, ALDH8A1, KRT15, CCL27, TOPAZ1, VAX2, PRRX1, LIMS3, TMIGD2, SMIM22, PGM5, OXTR, PABPC1L2A, ANKRD42-DT, TSPAN10, SPEF1, IL13RA1, SPATA1,
TBC1D2B, B3GALT4, KLF8, CENPM, DNAAF2, KCP, SH3BGRL2, ZFP64, PP2D1, C22orf42, NAT2, TEX11, BDKRB2, STOX2, RBM5, CLDN23, SH2D4B, FAM240A, TOM1L2, WDR87, GLMN, C17orf113, GNA14, LPAR4, PINLYP,
USHBP1, ERLEC1, RNF208, THRAP3, EXOSC7, CCNT1, ARRDC1, SPATS2L, TMEM101, ABCC8, BST2, FN3K, LRRC75A, NR1H2

Decreased expression (95):
SLC5A11 HUS1B LMTK1 DUSP10 ALX1 ZNF25 MSANTD1 KCNK15 PSD2 HRG BTBD18 NANOS3 ASGR2 TINAGL1 ATOH1 SYCE3 FAM90A1 LMNTD2 VWA3A NYX C2orf72 EFNB1 TERB1 ZNF300 SLC17A7
TMEM225B BEX1 SPATA16 IDI2 SIGLEC15 SLC4A1 SPI1 PTPN22 PIBF1 SNORC ZMYM3 NRG2 KLHL21 FAM163B TMEM116 YTHDC2 LIMK1 TUBB2B PPP4R1 ELF1 GHRL ATP5MG FUS RNLS SNAP91
COX17 KDM1A SPCS1 TMTC1 ADRA2B GJD3 SEPHS1 CEBPG STMN2 MPG SLC27A3 WNT3 LONP2 IRS1 MACIR CRYM PRR7 CTSA PNISR CATSPERG EVI2A PFDN6 MYL12B LRATD1 MAP9
EPHB2 GABRR3 CDH9 BMP2 BRCC3 GMEB2 FBXO16 GPR139 DDX10 NDUFS3 SERINC5 TRAM2 C1RL USP2 SYT4 STK4 PNPT1 PRORP HPSE JAKMIP1
